Gene list: CPC014 PC3 6H-BRD-K50387473-10.0
Species: Homo sapiens
Database: Enrichr library LINCS L1000 Chem Pert
Set type: genes differentially expressed after treatment with a drug or compound
Resource: https://clue.io/

Up-regulated or higher (44):
ABR, APOE, ARHGAP33, ATAD2, ATOSB, ATP6V0A1, C1QA, C1QB, CALCRL, CCKBR, CCND2, CENPN, CEP68, CFH, CLCA2, CLU, DDX28, DKFZP434A062, EI24, ENDOU, ENSA, EPS8L1, HTR5A, JUN, LAP3,
MIA2, MIIP, MSX1, NOX4, ODR4, P4HA2, PAGR1, PIGF, PPWD1, SEC22B, SHTN1, SMYD3, STUM, TBC1D9B, TCF12, TCP11L1, TMEM97, WASHC4, ZKSCAN4

Down-regulated or lower (36):
- AKIRIN2-AS1
- AKR1A1 (aldo-keto reductase family 1 member A1)
- AKR1C1 (aldo-keto reductase family 1 member C1)
- ARHGAP25 (Rho GTPase activating protein 25)
- ATXN7L1 (ataxin 7 like 1)
- BCR (BCR activator of RhoGEF and GTPase)
- BET1 (Bet1 golgi vesicular membrane trafficking protein)
- BTNL2 (butyrophilin like 2)
- CACNA1I (calcium voltage-gated channel subunit alpha1 I)
- CAPZB (capping actin protein of muscle Z-line subunit beta)
- CDKL5 (cyclin dependent kinase like 5)
- CHD3 (chromodomain helicase DNA binding protein 3)
- CLDN7 (claudin 7)
- CYP1A1 (cytochrome P450 family 1 subfamily A member 1)
- DMAC2L (distal membrane arm assembly component 2 like)
- DSG2 (desmoglein 2)
- DSP (desmoplakin)
- ELK4 (ETS transcription factor ELK4)
- ERAP1 (endoplasmic reticulum aminopeptidase 1)
- FKBP14 (FKBP prolyl isomerase 14)
- GATA1 (GATA binding protein 1)
- IARS2 (isoleucyl-tRNA synthetase 2, mitochondrial)
- JMJD6 (jumonji domain containing 6, arginine demethylase and lysine hydroxylase)
- LPGAT1 (lysophosphatidylglycerol acyltransferase 1)
- NRAS (NRAS proto-oncogene, GTPase)
- OGT (O-linked N-acetylglucosamine (GlcNAc) transferase)
- PCM1 (pericentriolar material 1)
- PLSCR1 (phospholipid scramblase 1)
- PRR15L (proline rich 15 like)
- RFX5 (regulatory factor X5)
- S100A13 (S100 calcium binding protein A13)
- TFDP1 (transcription factor Dp-1)
- TMCO1 (transmembrane and coiled-coil domains 1)
- TOP2A (DNA topoisomerase II alpha)
- TSPAN4 (tetraspanin 4)
- USP14 (ubiquitin specific peptidase 14)
